Selinexor _NCI-H2030
Homo sapiens, Harmonizome dataset Tahoe Therapeutics Tahoe 100M Perturbation Atlas

Selinexor perturbation in NCI-H2030 cell line (Tahoe Therapeutics)

Set type: drug perturbation
Association: gene-drug perturbation associations by differential expression of gene following drug perturbation
Measurement: gene expression by RNA-seq

Increased expression (100):
- PDE4D (phosphodiesterase 4D)
- VIM (vimentin)
- MT2A (metallothionein 2A)
- TMSB10 (thymosin beta 10)
- SAMD4A (sterile alpha motif domain containing 4A)
- RPLP1 (ribosomal protein lateral stalk subunit P1)
- FTL (ferritin light chain)
- XPO1 (exportin 1)
- POLR2A (RNA polymerase II subunit A)
- BASP1 (brain abundant membrane attached signal protein 1)
- CMIP (c-Maf inducing protein)
- PCLO (piccolo presynaptic cytomatrix protein)
- DYNC1H1 (dynein cytoplasmic 1 heavy chain 1)
- RPS29 (ribosomal protein S29)
- NFAT5 (nuclear factor of activated T cells 5)
- SMOC1 (SPARC related modular calcium binding 1)
- OGA (O-GlcNAcase)
- IGFBP3 (insulin like growth factor binding protein 3)
- MAML3 (mastermind like transcriptional coactivator 3)
- HERC4 (HECT and RLD domain containing E3 ubiquitin protein ligase 4)
- CAVIN1 (caveolae associated protein 1)
- RPL35A (ribosomal protein L35a)
- FOS (Fos proto-oncogene, AP-1 transcription factor subunit)
- ABL2 (ABL proto-oncogene 2, non-receptor tyrosine kinase)
- RPL36 (ribosomal protein L36)
- PITPNC1 (phosphatidylinositol transfer protein cytoplasmic 1)
- AHNAK (AHNAK nucleoprotein)
- ARHGAP26 (Rho GTPase activating protein 26)
- FUS (FUS DNA/RNA binding protein)
- RPS19 (ribosomal protein S19)
- RPL31 (ribosomal protein L31)
- KYNU (kynureninase)
- FMNL2 (formin like 2)
- AGAP1 (ArfGAP with GTPase domain, ankyrin repeat and PH domain 1)
- SIPA1L1 (signal induced proliferation associated 1 like 1)
- PPP1R10 (protein phosphatase 1 regulatory subunit 10)
- SLC5A3 (solute carrier family 5 member 3)
- TPT1 (tumor protein, translationally-controlled 1)
- THSD4 (thrombospondin type 1 domain containing 4)
- EXT1 (exostosin glycosyltransferase 1)
- INTS6 (integrator complex subunit 6)
- UBAP2L (ubiquitin associated protein 2 like)
- LMNA (lamin A/C)
- GBE1 (1,4-alpha-glucan branching enzyme 1)
- HLA-E (major histocompatibility complex, class I, E)
- EPS8 (EGFR pathway substrate 8, signaling adaptor)
- HNRNPH1 (heterogeneous nuclear ribonucleoprotein H1)
- PTPRJ (protein tyrosine phosphatase receptor type J)
- HMGB1 (high mobility group box 1)
- KIF13A (kinesin family member 13A)
- RBM39 (RNA binding motif protein 39)
- TIMP1 (TIMP metallopeptidase inhibitor 1)
- S100A10 (S100 calcium binding protein A10)
- ATP5F1E (ATP synthase F1 subunit epsilon)
- NHS (NHS actin remodeling regulator)
- CAMKMT (calmodulin-lysine N-methyltransferase)
- FGD4 (FYVE, RhoGEF and PH domain containing 4)
- KDM5B (lysine demethylase 5B)
- RPL13A (ribosomal protein L13a)
- FAM107B (family with sequence similarity 107 member B)
- ABTB2 (ankyrin repeat and BTB domain containing 2)
- STAT3 (signal transducer and activator of transcription 3)
- MTHFD2L (methylenetetrahydrofolate dehydrogenase (NADP+ dependent) 2 like)
- RPS20 (ribosomal protein S20)
- HSPA5 (heat shock protein family A (Hsp70) member 5)
- ZSWIM6 (zinc finger SWIM-type containing 6)
- RPL23 (ribosomal protein L23)
- JMJD1C (jumonji domain containing 1C)
- RAD51B (RAD51 paralog B)
- NPR2 (natriuretic peptide receptor 2)
- EPAS1 (endothelial PAS domain protein 1)
- PIK3R3 (phosphoinositide-3-kinase regulatory subunit 3)
- PTPRM (protein tyrosine phosphatase receptor type M)
- LGMN (legumain)
- CEMIP2 (cell migration inducing hyaluronidase 2)
- SIPA1L2 (signal induced proliferation associated 1 like 2)
- HIVEP2 (HIVEP zinc finger 2)
- MED13 (mediator complex subunit 13)
- RPL28 (ribosomal protein L28)
- PDE10A (phosphodiesterase 10A)
- KCNMA1 (potassium calcium-activated channel subfamily M alpha 1)
- NPAS2 (neuronal PAS domain protein 2)
- DSCAM (DS cell adhesion molecule)
- CCNG2 (cyclin G2)
- RAB7A (RAB7A, member RAS oncogene family)
- TIMP2 (TIMP metallopeptidase inhibitor 2)
- ZNF638 (zinc finger protein 638)
- RPS27 (ribosomal protein S27)
- VSIG2 (V-set and immunoglobulin domain containing 2)
- ZFHX3 (zinc finger homeobox 3)
- RAPGEF2 (Rap guanine nucleotide exchange factor 2)
- OAZ1 (ornithine decarboxylase antizyme 1)
- IFRD1 (interferon related developmental regulator 1)
- BRD2 (bromodomain containing 2)
- SLC38A2 (solute carrier family 38 member 2)
- ATXN1 (ataxin 1)
- SPPL3 (signal peptide peptidase like 3)
- SLC9A1 (solute carrier family 9 member A1)
- KIAA0319 (KIAA0319)
- PYGL (glycogen phosphorylase L)

Decreased expression (100):
AKAP12, ITGB1, TPM3, TXNRD1, HSP90AB1, HSP90AA1, FGB, RPS2, NPM1, KTN1, BIRC3, TOP2A, ROBO2, GAPDH, PABPC1, TM4SF1, ERRFI1, RTN4, WDR43, GRAMD1B, KIF5B, COXFA4L3, RPS12, DENND4A, AP2B1,
PDIA6, DGKD, TFPI2, PRPF40A, TFPI, POTEF, NCEH1, TBC1D8, ACTR3, BCLAF1, SRGAP1, BNIP3L, EDIL3, PSMD14, NAMPT, NQO1, ITGA2, LAMB1, SPTBN1, PM20D1, ADAM17, CAMTA1, MIS18BP1, ETS1, HDGF,
USP3, LANCL1, ACTR2, YBX3, RPS6, PFDN2, HNRNPU, ECT2, SRGN, MBNL1, MPZL1, ZFAND3, YBX1, CCT3, PRKDC, GOLT1B, CLTC, ZNF292, NCOR1, CYP24A1, ATP5F1B, NUCKS1, SPAG9, UBR5, SERBP1,
LRPPRC, HNRNPA3, PDLIM5, IPO7, GNAI3, CCNL1, MATR3, STC1, MAP1LC3B, SETD5, IMMT, SRRM1, TCEA1, VAPA, NFKBIA, PNN, PDIA3, PARD3, TRA2B, MSN, PTP4A1, IGFBP4, CANX, TPX2, BIRC2
